LJP006 LNCAP 3H-PD-173074-10
Homo sapiens, Enrichr library LINCS L1000 Chem Pert

Set type: genes differentially expressed after treatment with a drug or compound
Resource: https://clue.io/

Up-regulated or higher (42):
ASS1, ATF3, CALCOCO2, CD163, CES1, CHAC1, CTH, DDIT3, DDIT4, DUSP1, EMP3, FOXF1, GADD45A, HERPUD1, HLA-DQA1, ITM2A, KRT15, LDLR, LTBP4, LUM, NES, NFIL3, NR2F2, PAPSS2, PCDH9,
PIK3IP1, PTN, PXDN, RGS1, RGS2, SDF2L1, SNHG32, SRPX, STC2, TM4SF4, TRIB3, TSC22D3, TUBB6, TXNIP, UCHL1, VEGFA, VSIG4

Down-regulated or lower (35):
AMD1, AQP3, ARPP19, CADM1, CD36, CDC25A, CHGB, CPB1, CPE, CXCL14, DCK, DNAJA1, ENPP2, FABP4, FABP5, GREM1, HSP90AB1, HSPA8, KRT17, MICAL2, NOTCH2, NQO1, PEG10, PTPRN2, RAB11FIP1,
RGS4, SERPINI1, SLC15A2, SNAP25, SPEN, SST, TACSTD2, TCIM, TFPI2, VCAN
